Set: IKZF3
Species: Homo sapiens
Database: Harmonizome dataset LINCS L1000 CMAP CRISPR Knockout Consensus Signatures
Description: IKAROS family zinc finger 3 (Aiolos). This gene encodes a member of the Ikaros family of zinc-finger proteins. Three members of this protein family (Ikaros, Aiolos and Helios) are hematopoietic-specific transcription factors involved in the regulation of lymphocyte development. This gene product is a transcription factor that is important in the regulation of B lymphocyte proliferation and differentiation. Both Ikaros and Aiolos can participate in chromatin remodeling. Regulation of gene expression in B lymphocytes by Aiolos is complex as it appears to require the sequential formation of Ikaros homodimers, Ikaros/Aiolos heterodimers, and Aiolos homodimers. Several alternative transcripts encoding different isoforms have been described, as well as some non-protein coding variants. [provided by RefSeq, Apr 2012] (NCBI Entrez Gene Database, 22806)
Link: https://ncbi.nlm.nih.gov/gene/22806
Set type: gene perturbation
Association: gene-gene associations by differential expression of gene A following perturbation of gene B
Measurement: gene expression by L1000 assay

Increased expression (249):
LTF FIS1 TNFSF10 ANXA3 CXCL10 STOM S100P RND3 GPRC5A CXCL13 ASNS CEACAM6 SLC16A1 TGFBI S100A12 CTSS TPD52L1 CXCL11 TPSAB1 IFI44L FXYD3 GZMA ATF3 CXCL9 PTP4A1
ANXA1 GJA1 STAT1 H2AC6 CYBB JCHAIN ALOX5 CSGALNACT1 CA2 NPC2 JUNB DNAJB9 MNDA POU4F1 TRIM22 SOD2 GSAP XIC NR3C1 GZMK CTSB IFI27 STEAP1 HLA-DQA1 CHAC1
CPA3 H2BC5 CD38 CDKN1A MET ATP6V0E1 CHMP5 MYOF ACP3 ISG20 GBP2 CFB CSF2RB TGM2 HLA-DMB NMB MMP9 IRS2 MALL CD55 RELB NAMPT BIRC3 DEFA4 MICAL2
MS4A3 MYO1C OPTN LUM CD59 LXN NMD3 GCLC CKS2 TPD52 PLTP GPX1 PSAP SCEL LBH CST7 S100A8 IFI16 NAB1 PLBD1 SLC25A14 DNAJA3 SLPI ITGA6 CANX
NFATC3 C1S TWF1 IFITM1 EIF5A CSRP3 ERAP2 CEACAM8 TMEM106B COMMD3 SEC14L2 IFI6 ATP6V1D PERP ATP9A SAT1 MCL1 TMPRSS2 RBM34 PCNA CEBPB IFI30 EGR1 EIF5B ARAP2
CEACAM1 ACOT13 WARS1 TCIM ALDH5A1 IFRD1 ATP6V1G1 ENAH POU2AF1 UCHL1 MECOM PTCH1 SLC30A1 BANK1 DUSP5 IL32 MAP1LC3B FCN1 LCN2 CAV1 PON2 BUD31 ME2 LEF1 C11orf58
ZNF394 HECA RCAN1 GPM6B S100A9 MAT2B SQSTM1 RNF6 TGFB3 NEDD9 PDCD10 CLC IRF1 GBP1 GEM CAV2 H2BC9 EMP1 NRN1 LTB CNN3 PRPF4 CLEC5A LY96 GADD45A
PKP1 CDCA4 CTSK CCNA1 CD52 FYB1 PRAME AIM2 TNFRSF12A CDC37L1 CNIH4 APOL2 HERC6 IARS1 TMEM9B CLIC4 IL7R FZD5 F5 TPST2 NOL8 CORO1C CCL20 C1orf54 SERINC1
TCN1 SNAPC5 PPBP APOL1 NIBAN1 CDK14 COCH FOSB DDX60 SIRT3 SULF1 SCO2 IFI35 NR4A1 LAMC2 CLCN3 PRG2 IPO7 DYNC1I1 ZMAT3 FBLN1 PRKCB RSL1D1 MFSD1 CCR2
UXS1 EIF2S3 C1QA JAG1 NUP58 RPA2 UNC50 OSTM1 ARMC1 TAL1 BTG2 BTN3A3 YRDC S100A4 ZFAND5 TARS1 MMP8 EGR3 PTGES NR4A2 PAGE4 GDE1 ENO2 TP63

Decreased expression (250):
RPS4Y1, SSBP2, AKR7A2, ACAT2, EEF1A2, DLK1, TCTA, GAPDH, ANPEP, PDZK1, COL9A3, SELENOP, PBX3, CLDN10, PROM1, CDC20, KDM5D, TFF3, CDKN2C, TUBA1A, MAMLD1, HS2ST1, MMP1, ARHGEF40, SCGB2A1,
QPRT, PXMP2, NTS, GMDS, PEG3, CXCL12, IDH2, RAP1GAP2, XYLT1, COL3A1, EIF1AY, KRT18, PLIN2, SPINK2, FASN, TMT1A, CLU, LOXL1, PCSK1, PMP22, DKK1, NLGN4X, MGLL, PDGFRA, ASRGL1,
MATN2, FGFR1, AURKB, AKR7A3, NFASC, RFTN1, ENPP1, HOXC6, IMPA2, KRT19, TFPI, CRIP1, HMGB3, SERPINA5, MEN1, OLFM1, CHGB, DDX3Y, CDKN1B, BPIFA1, AGT, TMSB15A, SPRED2, TIMM22, BEX1,
IL17RB, CPT1A, SLC43A3, PRUNE2, ADGRG2, COLEC11, PDGFD, RAPSN, TUBB2B, GATM, TWF2, FIBP, HIP1, PAPSS2, FZD2, NID1, SDC2, ARHGAP29, CREB3L1, IRX5, GSTA1, U2AF1, DGKZ, HNRNPM, SPARC,
FADS1, PTPRN2, DDAH1, ARMCX1, HS3ST1, RPS6KA2, NYNRIN, RTN2, CHST1, SGCG, SNAP25, PXDN, MUC2, CAMKK2, STK10, TGFBR3, KCTD14, ZW10, WDTC1, TSPAN12, GAS1, RAPGEF5, CEP15, THBS2, WT1,
TTC39A, USP22, RGS5, TFF1, CDH2, KLHDC8A, ISYNA1, SFRP1, LPCAT1, CCL21, RPS6KA1, PLLP, MACROH2A1, UGT2A3, MAGED1, PAFAH1B3, LGALS1, ENPEP, SGCB, IRAK1, SORL1, MEIS1, EPRS1, TUBB2A, NR2F1,
LMNB2, DZIP1, DHRS2, ALDH1A2, CNR1, FAAP100, SCGN, GUCY2C, FBXL7, DCPS, SEPTIN9, SLC3A1, OTUB1, INSM1, PDGFRL, PODXL, TP53, PIPOX, EIF4EBP1, SMARCB1, KAZN, HYOU1, CHN2, RET, NR2F2,
STS, PRC1, POGLUT2, SHMT1, DAP, VNN1, CYP2A6, SNX7, ICMT, LAMB1, KCNE4, MYBL2, SAMD4A, OXTR, ACD, ALB, MTA1, TRPM3, KCNK5, LPIN1, LSP1, ACTG2, AP2A2, LCP1, GCG,
LOC730101, FBP1, SIVA1, EFHD2, SKIC2, CSK, HEATR1, SNRPA, SEMA4C, C1orf115, SIX2, DHCR24, LRRC49, ABHD2, OXA1L, CIB1, ASCL1, DCXR, LMCD1, NR2F6, ZFPM2, USP9Y, PLXNB2, P3H1, FCGBP,
AACS, CARD10, AMH, GUSB, REG1B, DNMT3B, HOMER3, APOH, ENO1, H2AX, PIMREG, WRAP53, SALL2, FSTL1, FAM193A, ALDOB, PITPNC1, BIRC5, DPYSL2, BCAR3, GPR183, SKP2, NUP210, PCOLCE, TK1
